Organism: Homo sapiens
Source: Harmonizome dataset CMAP Signatures of Differentially Expressed Genes for Small Molecules
Set type: small molecule perturbation
Association: gene-small molecule associations by differential expression of gene following small molecule perturbation
Measurement: gene expression by microarray

Increased expression (99):
- ABHD17B (abhydrolase domain containing 17B, depalmitoylase)
- ACSBG2 (acyl-CoA synthetase bubblegum family member 2)
- ADAMTS12 (ADAM metallopeptidase with thrombospondin type 1 motif 12)
- ADCK2 (aarF domain containing kinase 2)
- ADRA2B (adrenoceptor alpha 2B)
- ANGPTL4 (angiopoietin like 4)
- APAF1 (apoptotic peptidase activating factor 1)
- AQP7 (aquaporin 7)
- ASPN (asporin)
- ATP9A (ATPase phospholipid transporting 9A)
- AVP (arginine vasopressin)
- BLTP1 (bridge-like lipid transfer protein family member 1)
- BMP4 (bone morphogenetic protein 4)
- BSN (bassoon presynaptic cytomatrix protein)
- CARTPT (CART prepropeptide)
- CCDC85C (coiled-coil domain containing 85C)
- CCDC9 (coiled-coil domain containing 9)
- CCT6B (chaperonin containing TCP1 subunit 6B)
- CDH10 (cadherin 10)
- CELF3 (CUGBP Elav-like family member 3)
- CHAT (choline O-acetyltransferase)
- CHI3L2 (chitinase 3 like 2)
- CLCN4 (Cl-/H+ antiporter 4)
- CLCN7 (Cl-/H+ antiporter 7)
- CNNM2 (cyclin and CBS domain divalent metal cation transport mediator 2)
- COL8A1 (collagen type VIII alpha 1 chain)
- CST4 (cystatin S)
- CYBA (cytochrome b-245 alpha chain)
- CYP2C9 (cytochrome P450 family 2 subfamily C member 9)
- DGCR6L (DiGeorge syndrome critical region gene 6 like)
- DLGAP4 (DLG associated protein 4)
- DNAJB12 (DnaJ heat shock protein family (Hsp40) member B12)
- DNMT3A (DNA methyltransferase 3 alpha)
- DNMT3L (DNA methyltransferase 3 like)
- DZIP1 (DAZ interacting zinc finger protein 1)
- EMC1 (ER membrane protein complex subunit 1)
- ENOX1 (ecto-NOX disulfide-thiol exchanger 1)
- EZH1 (enhancer of zeste 1 polycomb repressive complex 2 subunit)
- FAM135A (family with sequence similarity 135 member A)
- GLYR1 (glyoxylate reductase 1 homolog)
- GPM6B (glycoprotein M6B)
- HAO2 (hydroxyacid oxidase 2)
- HFE (homeostatic iron regulator)
- HIF3A (hypoxia inducible factor 3 subunit alpha)
- HLA-F (major histocompatibility complex, class I, F)
- HNF1B (HNF1 homeobox B)
- HRG (histidine rich glycoprotein)
- HRH2 (histamine receptor H2)
- IFT27 (intraflagellar transport 27)
- IL36RN (interleukin 36 receptor antagonist)
- INA (internexin neuronal intermediate filament protein alpha)
- IQSEC2 (IQ motif and Sec7 domain ArfGEF 2)
- ITGA2B (integrin subunit alpha 2b)
- ITGAM (integrin subunit alpha M)
- ITGB3 (integrin subunit beta 3)
- KCTD14 (potassium channel tetramerization domain containing 14)
- KIAA0319L (KIAA0319 like)
- KLF4 (KLF transcription factor 4)
- LILRA5 (leukocyte immunoglobulin like receptor A5)
- LIN28A (lin-28 RNA binding posttranscriptional regulator A)
- LOC440895 (two pore channel 3 pseudogene)
- MAF (MAF bZIP transcription factor)
- MAP2K5 (mitogen-activated protein kinase kinase 5)
- MMP14 (matrix metallopeptidase 14)
- MRC2 (mannose receptor C-type 2)
- NDN (necdin, MAGE family member)
- NFATC3 (nuclear factor of activated T cells 3)
- NFKBIL1 (NFKB inhibitor like 1)
- NPR1 (natriuretic peptide receptor 1)
- NR1I2 (nuclear receptor subfamily 1 group I member 2)
- NTRK2 (neurotrophic receptor tyrosine kinase 2)
- OGDHL (oxoglutarate dehydrogenase L)
- OR10J1 (olfactory receptor family 10 subfamily J member 1)
- PAFAH2 (platelet activating factor acetylhydrolase 2)
- PID1 (phosphotyrosine interaction domain containing 1)
- PIK3IP1 (phosphoinositide-3-kinase interacting protein 1)
- PIP (prolactin induced protein)
- PLA2G6 (phospholipase A2 group VI)
- RAB6A (RAB6A, member RAS oncogene family)
- RPL10 (ribosomal protein L10)
- RPL18 (ribosomal protein L18)
- SCN1B (sodium voltage-gated channel beta subunit 1)
- SEC14L5 (SEC14 like lipid binding 5)
- SEMA4D (semaphorin 4D)
- SH3BP2 (SH3 domain binding protein 2)
- SLC1A7 (solute carrier family 1 member 7)
- SOCS3 (suppressor of cytokine signaling 3)
- SPAM1 (sperm adhesion molecule 1)
- SPHK2 (sphingosine kinase 2)
- SPOCK2 (SPARC (osteonectin), cwcv and kazal like domains proteoglycan 2)
- ST8SIA4 (ST8 alpha-N-acetyl-neuraminide alpha-2,8-sialyltransferase 4)
- SUPT20H (SPT20 homolog, SAGA complex component)
- TIMELESS (timeless circadian regulator)
- TRO (trophinin)
- TRPA1 (transient receptor potential cation channel subfamily A member 1)
- WNT16 (Wnt family member 16)
- ZNF500 (zinc finger protein 500)
- ZNF518A (zinc finger protein 518A)
- ZNF613 (zinc finger protein 613)

Decreased expression (96):
- ABHD18 (abhydrolase domain containing 18)
- ABHD8 (abhydrolase domain containing 8)
- ACKR3 (atypical chemokine receptor 3)
- ARHGEF28 (Rho guanine nucleotide exchange factor 28)
- ATAT1 (alpha tubulin acetyltransferase 1)
- B4GALNT1 (beta-1,4-N-acetyl-galactosaminyltransferase 1)
- BCL2L2 (BCL2 like 2)
- BGLAP (bone gamma-carboxyglutamate protein)
- BMERB1 (bMERB domain containing 1)
- BMP15 (bone morphogenetic protein 15)
- BRAF (B-Raf proto-oncogene, serine/threonine kinase)
- C1R (complement C1r)
- C5 (complement C5)
- C9orf40 (chromosome 9 open reading frame 40)
- CBX4 (chromobox 4)
- CEP170B (centrosomal protein 170B)
- CHST8 (carbohydrate sulfotransferase 8)
- CIAO3 (cytosolic iron-sulfur assembly component 3)
- COBL (cordon-bleu WH2 repeat protein)
- CPA4 (carboxypeptidase A4)
- CSF1R (colony stimulating factor 1 receptor)
- CSRNP3 (cysteine and serine rich nuclear protein 3)
- CWF19L1 (CWF19 like cell cycle control factor 1)
- CXCL3 (C-X-C motif chemokine ligand 3)
- CYP26B1 (cytochrome P450 family 26 subfamily B member 1)
- DEPTOR (DEP domain containing MTOR interacting protein)
- DUSP8 (dual specificity phosphatase 8)
- EIF5A2 (eukaryotic translation initiation factor 5A2)
- ELOVL4 (ELOVL fatty acid elongase 4)
- ERAP2 (endoplasmic reticulum aminopeptidase 2)
- ERCC8 (ERCC excision repair 8, CSA ubiquitin ligase complex subunit)
- F3 (coagulation factor III, tissue factor)
- FAM53B (family with sequence similarity 53 member B)
- FARP2 (FERM, ARH/RhoGEF and pleckstrin domain protein 2)
- FRS3 (fibroblast growth factor receptor substrate 3)
- GNG4 (G protein subunit gamma 4)
- H1-3 (H1.3 linker histone, cluster member)
- H2AC11 (H2A clustered histone 11)
- H4C3 (H4 clustered histone 3)
- H4C5 (H4 clustered histone 5)
- HOXC8 (homeobox C8)
- IDI2-AS1 (IDI2 antisense RNA 1)
- IFNA17 (interferon alpha 17)
- IFT70A (intraflagellar transport 70A)
- IPO8 (importin 8)
- IRAK4 (interleukin 1 receptor associated kinase 4)
- ITK (IL2 inducible T cell kinase)
- KRT86 (keratin 86)
- LHPP (phospholysine phosphohistidine inorganic pyrophosphate phosphatase)
- LNPEP (leucyl and cystinyl aminopeptidase)
- LOC257152
- LOC390998
- LRP3 (LDL receptor related protein 3)
- LSM14B (LSM family member 14B)
- MATN3 (matrilin 3)
- MICAL1 (microtubule associated monooxygenase, calponin and LIM domain containing 1)
- MRNIP (MRN complex interacting protein)
- MRPL44 (mitochondrial ribosomal protein L44)
- MTA2 (metastasis associated 1 family member 2)
- MYLK (myosin light chain kinase)
- MYO1F (myosin IF)
- NUDT6 (nudix hydrolase 6)
- PAQR6 (progestin and adipoQ receptor family member 6)
- PARM1 (prostate androgen-regulated mucin-like protein 1)
- PCDH17 (protocadherin 17)
- PDPR (pyruvate dehydrogenase phosphatase regulatory subunit)
- PGGT1B (protein geranylgeranyltransferase type I subunit beta)
- PHKG2 (phosphorylase kinase catalytic subunit gamma 2)
- PIM1 (Pim-1 proto-oncogene, serine/threonine kinase)
- PNRC1 (proline rich nuclear receptor coactivator 1)
- POU3F2 (POU class 3 homeobox 2)
- PRSS22 (serine protease 22)
- PSKH1 (protein serine kinase H1)
- RAC3 (Rac family small GTPase 3)
- RAP1GAP2 (RAP1 GTPase activating protein 2)
- SAMSN1 (SAM domain, SH3 domain and nuclear localization signals 1)
- SCAMP5 (secretory carrier membrane protein 5)
- SERPINI1 (serpin family I member 1)
- SETBP1 (SET binding protein 1)
- SIX1 (SIX homeobox 1)
- SLC46A3 (solute carrier family 46 member 3)
- SNTA1 (syntrophin alpha 1)
- SPEG (striated muscle enriched protein kinase)
- SPRYD7 (SPRY domain containing 7)
- SPSB1 (splA/ryanodine receptor domain and SOCS box containing 1)
- SUPT5H (SPT5 homolog, DSIF elongation factor subunit)
- TAB1 (TGF-beta activated kinase 1 (MAP3K7) binding protein 1)
- TM6SF1 (transmembrane 6 superfamily member 1)
- TMEM209 (transmembrane protein 209)
- TMEM53 (transmembrane protein 53)
- TUBA4B (tubulin alpha 4b)
- WWC2 (WW and C2 domain containing 2)
- ZNF205 (zinc finger protein 205)
- ZNF286A (zinc finger protein 286A)
- ZNF428 (zinc finger protein 428)
- ZNF862 (zinc finger protein 862)

Gene set: cefuroxime-5787
